Organism: Rattus norvegicus
Source: Enrichr library DrugMatrix
Set type: genes differentially expressed in rat or human cells and tissues after a compound
Resource: https://ntp.niehs.nih.gov/drugmatrix/

Up-regulated or higher (288):
Mgat1, Zfyve21, Gpha2, Dus1l, Sumo3, Tln2, Tuba1b, Smad5, Ptcd3, Myh9, Mpnd, Eps8l2, Arid2, Amacr, Inpp5b, Kcna2, Gabarap, Hnf1b, Kiaa1191, Sostdc1, Mrpl18, Slc7a12, Sap30bp, Rdh10, Hsd11b2,
Inpp5f, Clic4, Atp5mc2, Sfr1, Cyp2e1, Med24, Ermp1, Fndc3a, Lad1, Prdx2, Cox5a, Akr1b1, Mapk14, Crym, Cd74, Acss2, Fth1, Egln1, Atp5f1d, Upb1, Atp1a3, Pck1, Ubqln4, Maf1, Defb1,
Spp2, Cuta, Rita1, Ctsd, Tacr1, Hal, Anapc5, Mbd3, C17h6orf62-ps1, Ei24, Slk, Dhtkd1, Acy1, Cdipt, Hmgn1, Ppp1r1a, Cxxc5, Slc25a3, Fads1, Slc35b3, LOC103690178, Clcnka, Mif, Sod2, P4hb,
Fbxw5, Dock8, Mmp2, Snw1, Rhcg, RGD1561181, Hrg, G6pc1, Galm, Psmd3, Ninj1, Nr0b2, LOC100910973, Ak3, Col4a5, Immt, Mapk8ip1, Nnt, Atp6v1c1, Zfp36l1, Vamp2, Thap4, Ubqln1, Lage3, Vps51,
Klc1, Ctbp1, Nudt4, Cnot2, Ccni, Gga3, Hp1bp3, Agxt2, Ypel3, Hnrnpm, Perp, Kmo, Il2rb, Tnfsf12, Acads, Muc17, Trap1, Dusp2, Sh3tc2, Tgm2, Mag, Ogt, Rnpep, Psat1, Hoxa1,
Taldo1, Osbpl9, Pgap6, Dao, Sod1, Ncln, Gclm, Map4k3, Rab29, Nit2, Ppp2r1b, Ppm1b, Pnrc1, Prr3, Echs1, Tpcn1, Cd63, Hmga2, Olr1, Coa5, Cfl1, Atp5f1c, Palm2akap2, Podxl, Dazap1,
Sema6a, Psph, Rpsa, Adora3, Baat, Gclc, Slc22a5, Slc4a1, Ivns1abp, Pah, Pabir1, Calml4, Egf, Abhd17c, Irf2bpl, Gatm, Abtb2, Coprs, Rrp7a, Cnpy3, Plbd2, Acadl, Poll, Nptxr, Smpd1,
Ndufa3, Cnnm3, Nfib, C10h5orf15, Hrk, Slc25a36, Inhbe, Ptger3, Bzw1, Aspa, Vdac3, Top1, Itgb1, Bmal1, Clp1, Pole4, Lamp1, Stx18, LOC685548, Timm23, S100a16, Akr1a1, Pdcd7, Hcfc1r1, Guk1,
Pecr, Glod5, Eif4g2, Plekhb2, Idh3g, Gnb1, Plau, Arhgef7, Ppfibp1, Wwc2, Pccb, Cln6, Crtap, Dlg1, Aard, Rnf5, Slc27a2, Kiaa0930, Cmpk1, Myo9a, Nek7, Cycs, Gnmt, Folr1, C1qbp,
Ctsf, Rab11b, Pnp, Dlat, Ndufs7, Mrps5, Nme2, Mtarc1, G3bp2, Tmbim6, Nrep, Laptm4b, Mecom, Selenop, Snx3, Trim63, Fmo1, Stmp1, Ezh1, Acsl3, Canx, Ndufb11, Tmem50b, Tardbp, Anp32a,
Popdc2, Ndufb10, Barhl1, LOC120102456, Grhpr, Olfml1, Rtl8a, Nap1l4, Ak4, LOC690109, Rap1gap, Atp5mc1, Srrm2, Mrpl15, Nsmaf, Sox18, Atp5mc3, Rbpms2, Sub1, Dusp7, Dapk1, Rps10, Calb1, Nr1h2, Pdk2,
Igsf11, Nisch, Cyp1a1, Prpsap2, Rpl6, Ceacam9, Kat2b, Ndrg1, Kmt5a, Slc22a12, Rhoa, Dmgdh, Glb1

Down-regulated or lower (312):
Aadat, Abhd14b, Acadm, Acadvl, Acat1, Acot9, Actr10, Adam15, Adam7, Adh1c, Alas2, Alb, Aldh6a1, Anapc11, Anapc2, Ankrd37, Anpep, Anxa1, Apoe, Apoo, Araf, Arf4, Arl2bp, Arl6ip5, Arpin,
Atp1b1, Atp2b1, Atp5f1a, Atp5pb, Atp6v0b, Bckdhb, Bkgd, Bri3, Bsg, Bud31, C5h1orf210, Calm3, Capn1, Ccn2, Ccng1, Cdhr5, Cela1, Chchd3, Chmp5, Ciao2a, Cib1, Cisd1, Cldn3, Clk4, Cmbl,
Cndp1, Col6a3, Commd6, Commd8, Comt, Cops2, Cops6, Coro1b, Cox7a2l, Cox7b, Cp, Cpt1a, Cpt1b, Crem, Cryz, Cstb, Ctsl, Ctss, Cul3, Cx3cl1, Ddc, Ddx6, Dnajb9, Dnpep, Dpp4,
Eef1b2, Eif2s1, Eif4a1, Eif5, Emc3, Enpep, Epcam, Espn, Etf1, Ethe1, Etnk1, Ezr, Fahd2a, Fam76a, Fbln5, Fbxw11, Fhl1, Fkbp5, Fmo3, Furin, Fxyd2, Fzd5, Gadd45a, Gal, Galnt11,
Gars1, Gchfr, Gda, Ggh, Gipc2, Glul, Gng13, Gnpnat1, Gpx3, Grn, Gsta3, Gstp1, Gstt3, Haao, Hacl1, Hadhb, Hao2, Herpud1, Hexa, Hibadh, Hmgn3, Hnmt, Hnrnpa1, Hnrnpk, Hprt1,
Hspa5, Hspa8, Hspbap1, Iah1, Ibsp, Ifngr1, Igbp1, Igfbp3, Igfbp5, Inmt, Jade1, Katnbl1, Kgd4, Khk, Klf9, Kmt2b, Lactb2, Ldha, Ldhal1, Lhpp, LOC302085, Lrp2, Lyz2, Mat2b, Mcee,
Mesd, Mgat4b, Mgll, Mgp, Minpp1, Mpc1, Mrfap1, Mrpl28, Mrpl30, Mrpl53, Mrps25, Mrps35, Msl3, Msrb1, Mxd4, Myo9b, Nat8f3, Naxd, Ndfip1, Ndufa5, Ndufb5, Ndufb8, Ndufs2, Nherf1, Nit1,
Nlgn2, Nr1d2, Nr1h4, Numb, Odc1, Oplah, Osgin1, Pacc1, Pacsin2, Pank4, Papss1, Park7, Pbld1, Pdia3, Pgam1, Phpt1, Pitpnb, Pkig, Pklr, Pkp4, Plpbp, Plpp2, Pnpla2, Ppcs, Ppfia4,
Ppp1cb, Ppp1cc, Ppp1r1b, Ppp2ca, Ppp2cb, Prdx1, Prph, Psmb3, Psmb7, Psmd13, Psmd2, Pth2r, PTHR1, Ptpn11, Ptpn23, Pts, Pttg1ip, Puf60, Pyroxd2, Rab11a, Rab17, Raly, Ran, Rapgef5, Rbbp7,
Rbis, Retsat, RGD1564906, Rho, Rhoc, Rida, Rnf7, Rpl10, Rpl10a, Rpl12, Rpl23, Rps11, Rps19, Rps20, Rps3a, Rps6, Rps8, RT1-Da, Rtcb, Sar1b, Sars1, Sdcbp, Sdhd, Selenof, Serping1,
Sert1, Slc19a1, Slc22a1, Slc22a2, Slc25a10, Slc25a25, Slc25a33, Slc38a2, Slc3a1, Slc3a2, Slc4a4, Slc5a1, Slco1a8, Snx5, Sparc, Spp1, Spsb1, Sptbn1, Src, Srsf5, St3gal6, Stat3, Sult1c2a, Tbca, Tceal9,
Tff3, Thnsl2, Timm10, Tmed10, Tmem14c, Tmem150a, Tmem252, Tmem256, Tmem80, Tmem97, Tmlhe, Tnfrsf12a, Tns1, Tor1aip1, Tpt1, Tram1, Trappc2, Tsc22d1, Tsc22d3, Tspan3, Txn1, Txnip, Tyrobp, Ube2b, Ugdh,
UGT1A6, Umod, Uqcrh, Usp2, Vdac2, Vmp1, Vps29, Ybx3, Ywhah, Zeb1, Zfp354a, Zfp746

Gene set: Camptothecin-5 mg/kg in Saline-Rat-Kidney-5d
